Gene set: STMN1
Organism: Homo sapiens
Source: Harmonizome dataset LINCS L1000 CMAP CRISPR Knockout Consensus Signatures
Set type: gene perturbation
Association: gene-gene associations by differential expression of gene A following perturbation of gene B
Measurement: gene expression by L1000 assay
stathmin 1. This gene belongs to the stathmin family of genes. It encodes a ubiquitous cytosolic phosphoprotein proposed to function as an intracellular relay integrating regulatory signals of the cellular environment. The encoded protein is involved in the regulation of the microtubule filament system by destabilizing microtubules. It prevents assembly and promotes disassembly of microtubules. Multiple transcript variants encoding different isoforms have been found for this gene. [provided by RefSeq, Feb 2009] (NCBI Entrez Gene Database, 3925)
Link: https://ncbi.nlm.nih.gov/gene/3925

Increased expression (250):
CXCL14, RPS4Y1, CCL20, GAPDH, KLK11, HSPA1A, CSRP2, PERP, HES1, S100P, HOPX, SPINK1, LCN2, FABP7, HSPA6, TUBB2A, FOXG1, AOC1, LGR5, ODC1, PROM1, CXCL2, BAMBI, PHLDA2, MAP7,
DSP, CLDN3, SCGB2A1, PCOLCE2, IGF2BP3, SPOCK1, SLC16A6, SERPINB2, AREG, TOX3, COCH, S100A7, AMDHD2, CRYAB, CHKB, GFAP, FOXF2, EPCAM, GMDS, NEDD9, APOD, QPCT, KLK10, POLR2D, SMPDL3A,
TM4SF1, KRT23, ATF3, SWAP70, FZD5, ENC1, VIL1, KCNK1, CXCL8, F2R, FOLR1, KRT14, NVL, TRAF5, CLEC3B, AKR1C3, F2RL1, MAOB, PLCB1, SLCO4A1, STC2, CXCL3, PKP2, INAVA, TACSTD2,
GNAS, HEY1, IER5, GPM6A, PPA1, CST1, AFP, CD58, HTRA1, PAEP, LYN, PAX6, PDGFRA, MIR22HG, DKK3, SC5D, MREG, TUBB2B, FABP1, AGR2, MAPK13, AKAP8L, SPINK5, CRCT1, CSTA,
KRT19, S100A9, EDN1, NUP210, INSM1, CRYBG1, HOXB6, S100A2, PPP1R15A, MCUR1, MRPL23, MYO6, SCRG1, PCP4, CDC45, RAB25, APOA2, ROCK2, KRT6A, GSTP1, CYCS, CD79B, TCEAL9, IL1RN, GJA1,
HMGA1, TMSB15A, HEBP2, LGALS3, SMAD7, MPC1, CCN2, KRT20, LOX, SMYD3, CRNN, BIK, CLDN4, PCK1, CNTN1, TMPRSS4, AKR1C1, CLTB, RASGRP1, IFI27, ZNF706, SCG5, FBLN2, SPINK2, SERPINB5,
SNRPG, SPON1, CDA, MEIS1, VPS37B, CEACAM7, FOXC1, SFN, RHOBTB1, DENND2D, TPD52, SERPINB6, LIMCH1, SINHCAF, CRABP2, CEMIP, KLF10, NTRK2, RCAN1, NPR3, UROS, BPHL, SLC44A4, PGAM1, DSG1,
RGS20, KRT16, MAPKAPK5, PIK3C2A, PDCD10, DDX21, IPO13, ATP9A, RRAGD, VNN1, KYNU, SLC25A46, RGS2, GSE1, JAG1, CD9, HSPB8, CCNA2, AKR1C2, BAALC, SLC37A4, TUFT1, DACH1, SORT1, RRAGC,
CNIH4, REXO2, TSPAN12, PEG10, DMTF1, ATP5MG, ZNF83, IGFBP6, LGALS2, PAX5, TRMT61B, MMP7, ECM1, AHSG, PELI1, PDLIM1, APOB, SCN3A, SERPINB1, DKK1, MEIS2, FAM162A, PMEPA1, LAMTOR3, LIMS1,
TTYH1, KANK1, KRT13, GPX2, RAB29, E2F5, RND3, ADM, PAM, KLHL9, EGR1, NPDC1, MRPS10, TIMM8B, CDR1, RIPK2, ZIC1, ID4, CHIC2, GADD45A, CHEK1, GRIA2, ATF4, ZNF468, KRT15

Decreased expression (249):
STMN1, MAGEA3, CCNF, RARRES1, SFRP1, MAGEA12, GNAQ, RAB21, SYNGR3, COL15A1, LAMA4, PGD, TUBB6, TSPYL5, TBC1D9, CXCL9, CCR2, DNAJA3, MS4A3, VAMP1, NLGN4X, CPA3, BEX1, LAPTM4B, GPR171,
ENPP2, ARID4A, IGFBP4, GATA2, XIC, STOM, NELL2, SDC2, ITM2A, BNC2, FRY, CCP110, PLSCR4, CD53, GUCY2C, SUB1, PTGER3, SLC24A3, CACNA2D2, ARHGAP15, MCOLN1, ALOX5, CXCL12, PDZD2, ENTPD1,
NEFH, CAV1, ESYT1, RGS1, SPOCK2, GZMB, GSS, KIF20A, INSR, DHCR24, ARMCX2, GRK5, TRMT5, MGP, NUCKS1, PRKCA, SPINT2, NID1, RERE, GCH1, GMFG, GSTM3, ELANE, RET, SAMHD1,
CSRP3, CAND1, CAV2, STARD13, RRBP1, OPN3, FBL, CITED2, SKIC8, IL4R, ALDH1A1, CA2, ARG2, VPS35L, LY6E, HS3ST1, SLIT2, LASP1, HDC, H2BC5, CHGB, ARHGEF6, FOXN3, SERPINE2, ARL6IP1,
FLRT2, RGL1, MKNK1, CALR, UAP1, LMAN1, FCGRT, ADGRG2, IL7R, CREG1, GLG1, ALDH1A3, KANK2, SLC18A2, MAN1C1, CLIC4, FUCA1, CREB3L2, STEAP3, ST6GALNAC2, NEFM, OLFM1, KIFAP3, SUSD4, PXDN,
ERLIN2, SRD5A1, CD163, GIMAP4, TADA2A, MS4A6A, SLC27A3, CHST1, TM6SF1, CCT2, SELL, F13A1, HNRNPA1, FCER1A, ACOT7, SLC26A2, DIRAS3, SLC16A2, CCR7, FGF13, LXN, PBX1, STAT4, FXYD5, PIK3CD,
DCPH1, PRPS2, CENPE, ENPP1, LSM5, H2BC9, HOXC6, TBC1D4, GIMAP5, CSF2RB, FBN1, SESN1, CLC, TNFSF10, SERPINI1, KLRB1, SMC1A, DCXR, ICMT, ARHGAP44, GPD1L, FCGR2A, ARNT2, ETV5, MDFIC,
UGT2B15, CD74, NPTXR, SLC43A3, RRAS2, IMPDH2, EXOSC10, ITK, NCAM1, ITGB3, FGFR1, C7, TNS1, DCHS1, ACOX1, APOBEC3B, H1-0, MAGED1, CCL19, NID2, ARHGEF10, FDXR, DMD, ANXA6, NAV3,
PTGER4, SCAMP1, PLP1, GNA11, GCLM, CPOX, RBMS3, REEP1, MLEC, GAB2, KRT7, DEPDC1, PRND, EPB41L1, EPHX1, MAGED2, UST, PDE1A, MYL9, DOCK10, ULK2, OSMR, JAK1, SALL2, PRKACA,
TRIM36, MPI, CTDSPL, AK4, PCGF2, RCOR1, CBX5, GABRE, HGSNAT, GZMK, FMO2, CPEB1, CEP15, PIGK, MARCHF8, ADGRF5, NAP1L3, SAMSN1, PTGIS, TST, WIF1, MAMLD1, CD2, ATP1A1
